tropicamide-3722
Homo sapiens, Harmonizome dataset CMAP Signatures of Differentially Expressed Genes for Small Molecules

Set type: small molecule perturbation
Association: gene-small molecule associations by differential expression of gene following small molecule perturbation
Measurement: gene expression by microarray

Increased expression (100):
CEL, CACNB1, RAD51, PDE2A, CD58, CASP10, TBL1Y, CDK5R2, ORAI2, GAB1, RSU1, TLE2, POU5F1B, GPR15, CREM, GLYAT, WIPI2, INO80D, PCOTH, GSTA3, ATP2A3, SPRR1A, USP2, CDK18, ARTN,
PKNOX2, STAB2, COL1A2, ASPHD1, TK2, GPR19, ABCB4, ID4, PALM, POU2F2, NEO1, RGS4, APOL2, NPY6RP, MAP3K13, LOC100294391, RASGRP2, FLJ22184, SMAD6, SLC66A1, FRZB, PRB1, NNAT, KLRC4, PLXND1,
SIRT4, RIMS3, SYT12, POLDIP3, CLBA1, SEMA3D, LIMK2, DMBT1, UNC13A, TRAPPC9, ACAN, NSD3, BTN3A1, CD82, XAF1, DOK2, SYT2, TUBA3C, ST3GAL4, LTBP4, DMWD, PIGR, CDK20, WNT3, HTR1D,
FAM149B1, ZNF440, ARL4D, HCN4, CCN3, NRIP3, NPFF, CST4, NSUN6, H3C1, GGA1, CACNG1, GFER, DOK1, HRG, HCG4B, PDLIM4, ARC, GK2, TAOK2, LMNA, PRB3, KIF25, KLRC3, TESC

Decreased expression (98):
- ADAMTS12 (ADAM metallopeptidase with thrombospondin type 1 motif 12)
- AHSG (alpha 2-HS glycoprotein)
- AIPL1 (AIP like 1 HSP90 co-chaperone)
- AK5 (adenylate kinase 5)
- ANKH (ANKH inorganic pyrophosphate transport regulator)
- ANXA2P1 (annexin A2 pseudogene 1)
- AP4M1 (adaptor related protein complex 4 subunit mu 1)
- ARID3A (AT-rich interaction domain 3A)
- ARMCX4 (armadillo repeat containing X-linked 4)
- ATAT1 (alpha tubulin acetyltransferase 1)
- B3GNT2 (UDP-GlcNAc:betaGal beta-1,3-N-acetylglucosaminyltransferase 2)
- BTF3P12 (basic transcription factor 3 pseudogene 12)
- C3 (complement C3)
- CARD8 (caspase recruitment domain family member 8)
- CCDC186 (coiled-coil domain containing 186)
- CCDC7 (coiled-coil domain containing 7)
- CCDC71 (coiled-coil domain containing 71)
- CDC37L1 (cell division cycle 37 like 1, HSP90 cochaperone)
- CHST10 (carbohydrate sulfotransferase 10)
- CIAO3 (cytosolic iron-sulfur assembly component 3)
- CLUHP3 (CLUH pseudogene 3)
- CNPY4 (canopy FGF signaling regulator 4)
- CTDP1 (CTD phosphatase 1)
- CYB5R2 (cytochrome b5 reductase 2)
- CYP2W1 (cytochrome P450 family 2 subfamily W member 1)
- DIO3 (iodothyronine deiodinase 3)
- DYM (dymeclin)
- ELSPBP1 (epididymal sperm binding protein 1)
- EML4 (EMAP like 4)
- EXOC5 (exocyst complex component 5)
- FAABTP (fatty acid amide binding transmembrane protein)
- FAM222B (family with sequence similarity 222 member B)
- FKRP (fukutin related protein)
- GDAP1 (ganglioside induced differentiation associated protein 1)
- GMEB1 (glucocorticoid modulatory element binding protein 1)
- GNA13 (G protein subunit alpha 13)
- GNA14 (G protein subunit alpha 14)
- HLA-DMB (major histocompatibility complex, class II, DM beta)
- IFIT3 (interferon induced protein with tetratricopeptide repeats 3)
- IPO8 (importin 8)
- KCNS1 (potassium voltage-gated channel modifier subfamily S member 1)
- KLHL27 (kelch like family member 27)
- KLHL29 (kelch like family member 29)
- KRT4 (keratin 4)
- LMTK2 (lemur tail kinase 2)
- LPAR3 (lysophosphatidic acid receptor 3)
- MAP2 (microtubule associated protein 2)
- MAP3K2 (mitogen-activated protein kinase kinase kinase 2)
- MED31 (mediator complex subunit 31)
- MRPL44 (mitochondrial ribosomal protein L44)
- MTERF4 (mitochondrial transcription termination factor 4)
- NELL2 (neural EGFL like 2)
- NFIX (nuclear factor I X)
- NIPSNAP3B (nipsnap homolog 3B)
- NOL10 (nucleolar protein 10)
- NPFFR1 (neuropeptide FF receptor 1)
- NPHP1 (nephrocystin 1)
- NPIPB3 (nuclear pore complex interacting protein family member B3)
- ODF2 (outer dense fiber of sperm tails 2)
- OSMR (oncostatin M receptor)
- PAX9 (paired box 9)
- PC (pyruvate carboxylase)
- PCBP3 (poly(rC) binding protein 3)
- PLPPR1 (phospholipid phosphatase related 1)
- PLXNA3 (plexin A3)
- POLR1F (RNA polymerase I subunit F)
- PRF1 (perforin 1)
- PRR4 (proline rich 4)
- RMND1 (required for meiotic nuclear division 1 homolog)
- RNF19A (ring finger protein 19A, RBR E3 ubiquitin protein ligase)
- SAYSD1 (SAYSVFN motif domain containing 1)
- SENP7 (SUMO specific peptidase 7)
- SERGEF (secretion regulating guanine nucleotide exchange factor)
- SLC25A40 (solute carrier family 25 member 40)
- SLC68A1 (solute carrier family 68 member 1)
- SUSD4 (sushi domain containing 4)
- TBC1D2 (TBC1 domain family member 2)
- TBC1D8B (TBC1 domain family member 8B)
- TBL1XR1 (TBL1X/Y related 1)
- TESPA1 (thymocyte expressed, positive selection associated 1)
- TEX15 (testis expressed 15, meiosis and synapsis associated)
- THNSL1 (threonine synthase like 1)
- TINAGL1 (tubulointerstitial nephritis antigen like 1)
- TMEM40 (transmembrane protein 40)
- TNFSF9 (TNF superfamily member 9)
- TRAC (T cell receptor alpha constant)
- TRIM45 (tripartite motif containing 45)
- TRMT44 (tRNA methyltransferase 44 homolog)
- VCPIP1 (valosin containing protein interacting protein 1)
- VGLL3 (vestigial like family member 3)
- VLDLR (very low density lipoprotein receptor)
- ZDHHC24 (zDHHC palmitoyltransferase 24)
- ZNF205 (zinc finger protein 205)
- ZNF282 (zinc finger protein 282)
- ZNF428 (zinc finger protein 428)
- ZNF480 (zinc finger protein 480)
- ZNF675 (zinc finger protein 675)
- ZNF74 (zinc finger protein 74)
